Organism: Homo sapiens
Source: Enrichr library MCF7 Perturbations from GEO
Set type: genes differentially expressed in MCF7 cells after a perturbation
Resource: http://www.ncbi.nlm.nih.gov/geo/

Up-regulated or higher (315):
LRATD2, CD63, ID2, SPANXA1, PDXK, ECM1, SLPI, SDC1, CSNK1A1, TYRO3, ITM2B, RXRA, PPA1, CSTA, RPL22, RPS27L, SH3BP4, HOMER2, HSPE1, GYG1, REEP5, MARCKS, NDUFA13, PRSS3, ID3,
SLC38A1, SOD1, RPL13AP6, SSR4, PPT1, SYNGR2, PRDX4, ATP5PF, RPA3, THOC7, SH3BGRL, CYFIP1, TRGC2, PERP, SQOR, UBE2A, S100A16, CXCR4, ADAM10, HLA-C, ERBB3, GPI, SLC25A5, MIF, PABPC3,
BACE2, SHISA5, RPS15A, CIB1, PSMA4, TMEM123, SLC75A1, B2M, DEK, DBI, TXN, TOB1, BGN, MTCH1, NUCKS1, TMEM59, CAMK2N1, HILPDA, PIP, TAX1BP3, ANXA6, RPL14, PRELID3B, PFDN4, ABHD17C,
ATP6V1F, TM4SF1, CEBPB, CYP4Z1, EEF1D, CLDN1, TNFRSF12A, PARK7, DKK1, THEM4, ERGIC1, PRKAR2A, CDC25B, NET1, NME1, IER2, HLA-G, ENSA, HNRNPH1, HOMER1, CTSH, PPP1CB, ATP1B1, PKM, RPL4,
RPLP1, MB, ELOB, PHGDH, S100A6, TTC3, AKT1, DDX6, YWHAZ, RPLP0P6, HLA-B, ALDH3A1, CSDE1, CRISP3, BASP1, COX6A1, NEK7, UQCRQ, GDI2, GTF3A, ALDOA, RPS25, RAC1, HMGN1, C6orf62,
ATOX1, RPL5, UBA52, S100A14, HSBP1, SPANXC, RACK1, SKIC8, MAGED1, PLEKHF2, ZNF385A, MRPL33, ATP5F1E, NDUFB2, SPINT2, TMBIM6, UPK2, NME1-NME2, PSORS1C2, TARP, FBP1, FAM107B, MUC1, RPL6, IGFBP5,
RPL7, LAMTOR5, SLC1A5, EPCAM, SET, PUF60, MAL2, GSTM3, MSX2, UBE2Q2, HACD2, ZFP36L2, RPS6KB1, RHOBTB1, MKNK2, CD24, YWHAE, SAT1, SEMA3F, HSPA1A, KGD4, LY6E, LINGO1, TSC22D1, PTTG1IP,
BCAP31, RPL28, MT-ND6, SH2B2, COXFA4, RPL24, MT-CO3, ATP5F1C, PEBP1, NDUFB9, IL15RA, RPL15, UQCRH, S100A11, ZYX, LSR, CYP4B1, ATP6V0E2, AP2S1, CKMT1A, RPL23A, RPS17, CXCL14, LOC728825, LIMCH1,
CDC37, HLA-J, RPL34, CCDC47, AR, HK1, FAT1, SYPL1, NCOA3, GGCT, S100A10, RPL36, ZFAS1, NGRN, CTSL, ETFA, RPL35, PFDN5, HLA-A, NPDC1, NACA, ALDH3B2, COX5A, RPS11, TMEM97,
MGST1, KRT4, PRKAR1A, EEF1G, SKP1, S100P, MT-ND2, SEC11A, CYB561, NACA4P, TRIP6, UQCR11, CRYBG1, GPX4, GNG10, ASMTL, CD9, SKA2, KDELR2, TSTD1, STAU1, HLA-E, EEF2, S100A13, PPIC,
RPL9, SLIRP, KIAA1191, NPM1, TUSC1, RPS27A, COX7C, SNRPG, ECH1, BSG, CORO1B, RPS7, AKAP1, RPL29, BTG1, LOC100505937, C12orf57, RXYLT1, MAD2L1, OAZ1, RAB10, MYO5C, HLA-F, TNFRSF21, SLC4A2,
LOC100505497, RPL11, LYSMD2, EPB41L4A-AS1, UBB, HSPH1, CCNI, SLITRK6, BTF3, TMBIM4, IQGAP1, MALL, RPS5, TXNIP, BAMBI, PRSS3P2, RPS29, PREX1, COX7A2, TSPAN13, DYNLT1, RPL21, CERS6, HINT1, EEF1A2,
NSA2, CCNG1, EBPL, PRSS2, ABCG2, ID1, TNFAIP2, RPS14P3, CLIC1, TUFT1, KYNU, DPM1, MUCL1, EPB41L3, RPS3

Down-regulated or lower (285):
EVL, RPL41, MCM2, TUBB, MAPK6, IGFBP4, DCAF6, LGALS3BP, EEF1A1P9, AMIGO2, H2BC12, G6PD, SEPTIN9, IRX3, DCTPP1, RAN, HLA-DRB5, BUB3, PTP4A1, CFL1, NDUFB8, PSMB5, SGCG, JUND, ANXA2P2,
DARS2, GATA3, CD47, NBPF14, H2BC5, TPBG, H2AC19, ANXA9, RPS21, COPS9, H2AC6, TFF1, FADS1, MARCKSL1, PSMB4, CDH12, UCP2, BCAS2, KARS1, RTN4, STC1, PCBP1, H2BC21, ISOC1, PRR13,
PRDX6, NRIP1, ELOVL6, PSMC1, UNG, TOMM7, RPL22L1, KPNA2, TBCB, FAU, GDI1, ISG15, SNRPD3, ABAT, RBBP7, QPRT, FLNB, SNHG6, DSP, TRMT112, UQCRFS1, GREB1, SLC25A6, PSMD14, LAPTM4A,
RRS1, MT2A, SFN, COX6C, MYB, PPIA, OLFM1, KRT18, KRT8, JTB, CALM2, GLA, NOP10, FHL2, TUBA1B, SF3B5, CRABP2, FTH1, NAT1, HLA-DRB1, ZNG1A, SLC6A14, MZT2A, IFI27, IFI44L,
FABP5, EIF1, EEF1A1, PGP, MRPL53, TPT1, PKIB, IFI6, SULF2, H2AJ, IFIT1, NBPF15, MT1H, PRC1, NHERF1, UBC, ADRM1, OSBPL9, SYTL5, IFI30, SLC26A2, TMSB4X, ARPC1B, CA12, PCLAF,
ATP6V1G1, MT1X, TUBA1C, MTHFD1, FTH1P5, RPS2, CTSD, PTP4A2, IFITM3, DHCR7, AP3S1, LOC100288985, H3-3B, IFITM2, PARD6B, EID1, BZW2, UGCG, TOMM6, ECHS1, EIF4A1, DCPH1, ATP5MC1, PRICKLE2, LOC100506847,
NPY1R, RBBP8, RPL36A, PGAM1, DYNLL1, MT-ND3, RPL7A, RHOC, NDUFAF3, NBPF11, SLC7A5, XBP1, HSPB1, SIAH2, ACTB, RRM2, PFKP, NUCLEOLIN, CYC1, GFRA1, H2BC6, RPL12, NAA38, ACAT2, LAMTOR1,
GLUL, TCEAL4, TUBA1A, SRP14, EEIG2, ODC1, TST, PDZK1, CDK2AP1, ELOVL5, TIMP1, CXXC5, H2AZ1, CCT2, CTBP2, RPL37A, HSPB8, CDK4, SCRN1, RAP2C, EIF4A3, CHCHD2, CSRP1, BAG3, CDH1,
RAD51C, MIR1244-3, FUCA2, IRS1, RAB31, MLPH, TMEM64, IGF1R, RTL8C, MRFAP1, RHOBTB3, TPD52L1, NDUFS5, SNHG1, ADAR, SEMA3C, H2BC12L, TMED10, NRAS, ARL4A, MTHFD2, ZWINT, TYMS, SH3BP5, SNRNP25,
TCEAL3, SLC25A3, PFN2, HSP90B1, SERPINA3, MELK, COX7A2L, TUBB6, SNRPA1, DYNLT3, IFITM1, HSPA8, TMSB10, RAB5IF, OSR2, SRSF9, RNASEH2A, LOC100507307, ACTG1, ELOVL2, ORMDL2, TSKU, FTL, CELSR2, FDFT1,
DDX39A, LINC00052, GLRX2, NBPF9, LAPTM4B, ANP32E, ARPC2, ERH, OAT, CCT3, IFI44, H2BC9, RCC2, ARMCX6, NMD3, SFXN2, NBPF10, FIS1, PHB2, GABARAP, IER3, C12orf75, APEX1, CDH3, TBC1D9,
SLC39A6, NDUFAB1, CKS1B, RHOD, RPL36AL, MDK, ATIC, SLC7A2, CDV3, TMEM164

Set: ZF-TF 19/fulvestrant GSE27444 mcf7:25
Study: GSE27444
